Gene list: Mobilization Hair Permanent Alkylating GSE130054 1
Species: Homo sapiens
Database: Enrichr library RNAseq Automatic GEO Signatures Human
Study: GSE130054
Set type: genes differentially expressed between conditions of a GEO RNA-seq study

Up-regulated or higher (250):
GOLGA2P5, CDH26, TIMELESS, AL596220.1, PCDH11Y, ESRRB, PSPC1, RP11-603B24.2, ANKRD30BL, CHCHD7, PDK4, USP17L9P, PDE3A, SDHCP1, CLSPN, ENOSF1, FLG, CAMKK1, PLA2G4E, CIT, MIGA2, UVSSA, PNPLA3, ARHGEF39, NRXN3,
SH3BGRL2, JARID2, C19orf25, STXBP2, GFM1, DDRGK1, LPAR6, ZFY, ZNF826P, TNIP1, CDKN2B, RGPD1, ZNF740, PRSS22, SEMA7A, F2, DUX4, GRAMD4P8, GABRA3, ADGRF1, SFXN4, SP8, GJB4, PRKY, CYP4F3,
UTY, DDIT4, KDM5D, MKI67, YBX3P1, SPRR4, IGFN1, RUMY2, SRY, ZFP91-CNTF, PKNOX2, EPS8L1, PITRM1, RYR3, FLG2, PRAMEF35P, LRRC66, OR7E162P, CTD-2554C21.2, SPATA25, RP5-1142J19.2, INSM2, GSDMA, USP9Y, ABCC3,
HMGB3, CST6, LRR1, LST1, BX072566.1, TRIM16, TMSB4XP6, RP11-466G12.2, DDX43, MZB1, PPFIBP2, KSR1, EIF4A1P6, RP11-508N12.3, PLEKHM1, KLK10, AJ239321.3, PRKCI, OR8G3, RP11-161H23.10, DHRS9, WDR89, AC007325.1, ANXA8, RNASE2,
ASAP2, ABCA12, FRMD8, SMPD3, PACSIN3, BIRC5, TMOD4, ABCG5, NDUFC2-KCTD14, LILRB5, LSG1, RPS2P5, POLA2, AC069368.3, ARL16, TRIP10, RP11-46D6.5, TOP2A, HACL2, CFL1P1, MAP2K1, SDHAP1, C15orf62, MCM8, GOLGA8B,
CSPP1, SELENOO, EIF1AY, ATP12A, MTRF1L, EML4, SPNS2, NBPF10, GJC1, SIPA1L2, L1TD1, CREBZF, TM4SF4, FAM156B, TXLNGY, CYP4F29P, NRSN1, MTRNR2L13, H2AC14, TCF25, CTD-2547E10.3, HAL, DMKN, ELOVL7, CTAGE15,
IGSF5, ADGB, ATAD3B, CCZ1B, TGM1, RAB37, EFL1, LGALS7, HOPX, GPLD1, CPEB2, RACGAP1, RIMBP3, CCR7, HMOX2, SLC35F2, PLCXD2, TP53TG3E, PALM2AKAP2, SLC13A4, KRABD3, RPS7, DHX32, CTSV, AKAP17A,
NLGN4Y, PRDM1, RP11-466H18.1, DDX3Y, PALD1, PSMC3, CABCOCO1, IDE, PTGS1, CKMT1A, E2F6P3, CALML5, ZNF579, HSD17B2, C16orf78, CENPF, PLIN5, RP11-2A1.1, GOLGA8A, RABL6, RPS4Y1, IWS1, ASPM, RP11-479I16.2, SCN5A,
SPIN2B, ATAD2, CSGALNACT1, METTL25, PPP2R1B, NEK4, H1-5, GCOM1, GRHL3, LUC7L3, NLRX1, MEIS2, HNRNPA3P6, BMS1P12, AC068279.3, TPTE2P2, PRSS27, ANKEF1, MCM10, LAT2, FAM90A24, ZSCAN5C, RP11-419C19.3, PIF1, NEFH,
BPHL, SMAGP, CTPS1, REN, POPDC2, LDLRAD2, SPIDR, ZBTB8B, ENDOV, CNTROB, USP32P1, GPATCH11, AC068533.7, NOVA2, CAPN8, SKOR2, MNMIP1, CHST15, TPTE2P3, NPM1P2, CSPG4P4Y, LASP1NB, RP11-812E19.5, PLA2G4B, MFAP5

Down-regulated or lower (250):
ABL1, AC004057.1, AC008074.1, AC023271.1, ADAP1, AGFG1, AJUBA, AKIRIN2, ALKBH5, ANO6, ANOS1, ANTXR1, AP1S2, APBB2, APOBEC3C, ARHGEF37, ARL15, ARL4C, ATG12, AUTS2, B2M, BGN, BLTP3A, BMPR2, BRAFP1,
BTG1, C11orf24, C5orf15, C5orf22, CAPG, CAPZB, CBLN2, CBX7, CCDC3, CD164, CDC42EP3, CDKN1B, CEP20, CHP1, CHSY1, CKMT1B, CLCN4, CLPTM1, COL17A1, COL27A1, COMP, COPG1, COPS8, CREB5, CT47A12,
CTAGE4, CTDSPL2, CU104787.1, CXCL12, CXCL14, CYP4F62P, DAAM2, DAD1, DAP, DPRX, DUSP18, E2F6, ECE1, EFEMP1, EIF1, ERVMER34-1, ESYT2, EXPH5, FAM234A, FBLN2, FEM1C, FER1L4, FERMT1, FGF18, FGFRL1,
FGL2, FHL1, FIGN, FRY, FTH1, FTL, FURIN, GAB1, GFPT1, GPC1, GPNMB, GPR107, GPR173, GPR180, GPRC5B, GRIA4, GRINA, GRK3, GTF2A1, GTF3C4, GUCD1, H2BC5, HERC5, HERPUD1, HES1,
HIF1A, HINT3, HMCN1, HSPA12A, HSPB1, HTRA1, IFITM3, IFRD1, IFT70A, IGFBP5, INMT-MINDY4, ISM1, ISY1-RAB43, ITCH, KBTBD6, KLF4, KMT5B, KRT17P1, LAPTM4B, LDOC1, LGALS7B, LGR5, LHX2, LIX1L, LRP1,
LRRC15, LTBP2, LTBP4, MAF, MAP1LC3B, MEX3B, MLLT3, MMP2, MN1, MPLKIP, MT-ATP6, MT-ATP8, MT-CO2, MT-ND1, MT-ND2, MT-ND4, MT-ND4L, MTND1P23, MXRA5, NEK6, NEU1, NFIX, NHSL3, NKX1-2, NOP9,
PABIR2, PAMR1, PBX2, PCDHB14, PCDHGC3, PDLIM1, PGRMC2, PIP4K2C, PLEKHA3, PMEL, POM121C, POSTN, PPAN-P2RY11, PPDPF, PPP1R3B, PRAMEF15, PRKD2, PRR12, PTPRT, RAB11B, RAB14, RARRES2, RBM18, RGN, RHBDD1,
RHOB, RHOQ, RIPOR1, RNF103, RNF13, RP11-111F5.5, RP11-1212A22.1, RP11-162I7.2, RP11-25J3.2, RP11-325E14.2, RP11-692E14.1, RP11-747I9.1, RPL36A, RPS26, RRAGC, RUMY4, S100A10, S100A11, SCUBE2, SDK2, SEC61B, SERPINB5, SERPING1, SESN3, SFRP1,
SIAE, SLC12A2, SLC35E4, SLC40A1, SLC43A3, SLC44A1, SLC6A6, SLC9A1, SLFN12, SMN2, SMPDL3A, SORL1, SPRR2A, ST6GAL1, STMN3, TAB2, TCP11L1, TEF, TGFB2, THBS2, THNSL2, TIMP2, TM9SF4, TMED10, TMED7,
TMEM108, TMEM263, TNC, TNFAIP3, TOB1, TOB2, TOMM7, TPP1, TRAM2, TRIB1, TRIM58, TTR, TUBB4B, UBE2Q1, VCF1, WLS, ZC3H12A, ZFP36L1, ZNF217, ZNF362, ZNF385A, ZNF490, ZNF702P, ZNF746, ZSCAN12P1
